Organism: Homo sapiens
Source: Harmonizome dataset LINCS L1000 CMAP Signatures of Differentially Expressed Genes for Small Molecules
Set type: small molecule perturbation
Association: gene-small molecule associations by differential expression of gene following small molecule perturbation
Measurement: gene expression by L1000 assay

Increased expression (50):
1060P11.3, ABCC3, ADH1B, ADIPOQ, AK4, AKR1C1, ANXA1, ARHGAP29, BTG1, CCNG2, CD24, CD36, CDKN1C, CFD, CFH, CITED2, CLEC2B, CLU, COMP, CXCL12, CYP1B1, DHRS3, DPYSL2, EFEMP1, FABP4,
FHL1, FZD7, GLUL, GPX3, GRB10, HBP1, HSD17B11, IGF2BP3, LOX, MDK, MFAP5, NT5E, PLA2G2A, RAB2A, RTN1, SCGB2A2, SERPINE2, SLC38A1, TFPI2, THBS4, TLE1, TNFRSF11B, TOM1L1, TSC22D3, TXNIP

Decreased expression (20):
- CDC25A (cell division cycle 25A)
- PTGDS (prostaglandin D2 synthase)
- RGS1 (regulator of G protein signaling 1)
- ATP10B (ATPase phospholipid transporting 10B (putative))
- RGS2 (regulator of G protein signaling 2)
- CDH11 (cadherin 11)
- ROBO1 (roundabout guidance receptor 1)
- TSPAN8 (tetraspanin 8)
- CEACAM6 (CEA cell adhesion molecule 6)
- FXYD3 (FXYD domain containing ion transport regulator 3)
- TEX10 (testis expressed 10)
- NKX2-2 (NK2 homeobox 2)
- DHRS2 (dehydrogenase/reductase 2)
- FABP5 (fatty acid binding protein 5)
- IL13RA2 (interleukin 13 receptor subunit alpha 2)
- BMP7 (bone morphogenetic protein 7)
- HCAR3 (hydroxycarboxylic acid receptor 3)
- RRS1 (regulator of ribosome synthesis 1)
- TMEM158 (transmembrane protein 158)
- IL1RN (interleukin 1 receptor antagonist)

Set: BRD-K57282030_JW-7-24-1_MCF10A_3_h_1.11_um
